MYB KD HUMAN GSE49286 CREEDSID GENE 1835 UP
Homo sapiens, ChEA3 benchmark signatures

Content: genes that go up after a single transcription factor is knocked out, knocked down or overexpressed (GEO study)

Genes (333):
ABCC4, ACO1, ACP3, ADAM7, ADGRG6, ADH5, ADIRF, ADSL, AGO2, AIDA, AMH, ANAPC5, AOC4P, APPL2, ARFGEF3, ARG2, ASPSCR1, ASTE1, ATG4A, ATMIN, ATP11B, ATPSCKMT, B9D2, BANF1, BARD1,
BBX, BCHE, BCKDK, BEGAIN, BLMH, BLZF1, BMPR2, BNIP3L, BOD1, BTG1, BTNL10P, CALU, CAMK2N1, CAMKK2, CAMSAP2, CAPN1, CCDC112, CCND3, CCNI, CCT5, CDK19, CDK2AP1, CDS1, CERS6, CFAP97,
CFD, CGNL1, CHD9, CHFR, CIRBP, CNST, COG2, CPNE3, CTDSPL, CUL1, CYP11A1, CYRIB, DCAF10, DCTN2, DDIT4L, DDX10, DDX18, DDX3Y, DDX46, DENND4C, DHX32, DSEL, DUSP19, E2F2, EIF2B5,
EIF5B, ERCC5, ESYT2, FAM217B, FAM32A, FAM43A, FAR1, FEM1C, FGFRL1, FLOT2, FOXJ3, FSCN1, FSTL1, G3BP2, GARRE1, GCNT1, GEMIN8, GFM1, GID8, GK5, GPR137B, GSE1, GSTP1, H1-10, H3-3A,
H3P6, H4C3, HADHA, HAUS2, HMBOX1, HMGCS1, HNRNPU, HOOK1, HSD17B7, IL18, IL1RAPL1, INTS9, ITM2A, JAG1, JARID2, KATNB1, KCND2, KCNN2, KDM3A, KLC1, KLF2, KLF9, KLHL9, KLK2, LCP1,
LEPROTL1, LMOD3, LRPPRC, LRRC58, LRRC8A, LZTFL1, MAGT1, MAOA, MAP2K4, MAPK1IP1L, MARCHF6, MBD4, MBOAT2, MCFD2, MED4, MIEF1, MIPEP, MKLN1, MLKL, MMP16, MRM3, MRPS16, MT1F, MTAP, MXD4,
NARS1, NCOA4, NEDD4L, NEK6, NETO1, NFIB, NKIRAS1, NLGN1, NPY, NRBF2, NREP, NRIP1, NSMF, NT5C2, NUBPL, OGA, OXCT1, PCDHB19P, PDCD4, PDCD6, PEG3, PFKFB4, PIK3R2, PIP4K2A, PLEKHH1,
PLSCR3, POLR3F, PPP1CB, PPP1R9A, PPP3CB, PPP4R1, PRKD1, PRR11, PRSS8, PTAR1, PTGER4, PTPMT1, PTPN1, PTPN11, PTPN13, PXDN, QARS, QDPR, RAB10, RAB25, RAB7A, RABGGTB, RAD54L2, RALYL, RAMP2-AS1,
RASEF, RAVER2, RBM12B, RBPMS2, RCC2, RFK, RHOB, RHOBTB3, RIF1, RIPOR2, RLN1, RN7SK, RNA5S9, RNU1-1, RNU1-28P, RNU1-3, RNU4-1, RNU4-2, RNU4ATAC, RNVU1-18, RNVU1-7, RNY1, RPRD1A, RPS6KB1, RSBN1,
RSL24D1, RSPRY1, RYBP, S100A10, SEMA6A, SEPTIN3, SERBP1, SESN1, SETBP1, SIPA1L2, SIRAL2, SLC19A1, SLC25A23, SLC30A4, SLC30A7, SLC31A1, SLC35D2, SLC35D4, SLC38A2, SLC5A8, SLITRK3, SLK, SMARCAD1, SNORD3A, SNORD3C,
SNORD3D, SOX4, SOX8, SPIRE1, SRSF6, ST13, STMN3, STRBP, STX12, STX6, SYT4, TACSTD2, TADA2B, TAOK1, TAPT1, TBL1XR1, TC2N, TENT4B, TEX2, TGFBR3, TGIF2, TINF2, TLK1, TM4SF1, TMEFF2,
TMEM106A, TMEM181, TOMM20, TOMM34, TOP2B, TP53INP1, TPP1, TRIM44, TRIM48, TRIM49C, TRIM49D1, TRIM49D2, TRIM51, TRPM4, TTC17, UBE2J1, UBLCP1, UGCG, UHMK1, USP24, USP49, VAMP7, VASH2, VCY1B, VEZF1,
VGLL4, VPS51, VWF, WASF3, WBP1, WDR1, WDR82, WSB1, ZBED8L, ZBTB33, ZBTB43, ZBTB48, ZFP82, ZFYVE21, ZNF12, ZNF121, ZNF148, ZNF264, ZNF281, ZNF462, ZNF486, ZNF532, ZNF559, ZNF562, ZNF573,
ZNF613, ZNF786, ZNF812P, ZNF827, ZNF85, ZNF91, ZRANB1, ZYG11B
